Gene list: BRD-K93060291_TL_HRAS24 BRD-K93060291_PC3_6.0_h_10.0_um
Species: Homo sapiens
Database: Harmonizome dataset LINCS L1000 CMAP Signatures of Differentially Expressed Genes for Small Molecules
Set type: small molecule perturbation
Association: gene-small molecule associations by differential expression of gene following small molecule perturbation
Measurement: gene expression by L1000 assay

Increased expression (39):
1060P11.3 AIM2 BASP1 BIRC3 CCL20 CDKN1A CXCL2 CXCL3 CXCL8 DDIT4 DSP ELP1 HERPUD1 HMGCS1 HMOX1 IGKC IGKV1-5 IGL IL32 IL6 KRT17 LAMB3 LCN2 MET MMP7
NAMPT NEFL OXSR1 PTGS2 RGS2 S100A8 S100A9 SEL1L3 SLC39A6 SOD2 SORD TKT TNFAIP3 TNIP1

Decreased expression (5):
DPYSL3 PLK1 RAB4A SPINK1 TUBA1A
